Relugolix_SNU-423
Homo sapiens, Harmonizome dataset Tahoe Therapeutics Tahoe 100M Perturbation Atlas

Relugolix perturbation in SNU-423 cell line (Tahoe Therapeutics)

Set type: drug perturbation
Association: gene-drug perturbation associations by differential expression of gene following drug perturbation
Measurement: gene expression by RNA-seq

Increased expression (100):
VEGFA IGFN1 COL6A3 HIVEP2 VMP1 ETS1 MSN VCL PPFIBP1 ZSWIM6 MLPH INTS6 SMAD3 HDAC9 BICC1 ZMIZ1 DCBLD2 GFPT2 KCNMA1 NR3C1 TBC1D8 BRD2 MBNL1 WWTR1 SHB
ATP2B1 LAMC1 KYNU DCBLD1 AHR FMNL2 EPAS1 PDLIM5 SPSB1 MAGI2 SH3BP4 EEF2 PALM2AKAP2 PHLDB2 NABP1 AUH FER RPL3 WDR27 ANKRD36B NEK7 EPG5 PHF14 TUT7 EGFR
NOTCH2 TGM2 SMAD2 DUSP10 EVC PCDH7 MMAB ZNF638 ANO6 FARS2 ATXN1 JAK2 OGT FHL2 LYST CAPRIN2 UTY RALGAPA1 TNS1 SPTAN1 RUNX1 TMEM132D ARHGEF2 ITGA2 CNOT1
KSR1 PCLO CCNL1 RALGAPA2 DUSP16 RASEF TMTC2 ARHGAP24 GLIS3 KLHL29 PPP1R15A KIAA1217 TNIK CXCL8 MNMIP1 FRMD6 ARB2A ABCA5 MRTFA ZFYVE16 MBNL2 IDS SRRM1 FAM219A CCNY

Decreased expression (100):
VIM HLA-B MARCKS TMSB10 GAPDH TPT1 FN1 PGK1 FTL IER3 ZMYND8 HSPA5 SPARC TPM4 PTMA RPS6 HLA-A HSP90AB1 ITGB1 NAMPT STAT1 RPS24 PARP14 HLA-E FNDC3B
RPL23 CD44 UGCG NAP1L1 ARL6IP1 GNAS TOP2A BASP1 IFIT3 AHNAK ADM PAPPA HSP90B1 ANXA2 SOD2 ZNF292 TGFBI CENPF RPL35A P4HA2 TUBB LDHA CANX CADM1 ARPC2
RPS8 PLIN2 SLC38A1 SFRP1 NUCKS1 FRMD4A IQCJ-SCHIP1 WSB1 TMSB4X ZFP36L1 COL1A2 ANLN RBM39 RPL11 KPNB1 CTSD RRBP1 RPL26 RTN4 AKAP12 EIF2AK2 IFI6 MAP4 IFITM3 SCD
IFI16 ENO1 SERPINE1 SMC4 DEK HNRNPA2B1 ATRX MXI1 CD63 PNRC1 RPL37A BTG1 ARL4C LOC112694756 MKI67 COL1A1 HMGA1 YWHAZ ACSL4 ERO1A ZFAND3 RPLP2 P4HB TRIO RAI1
